Organism: Homo sapiens
Source: CM4AI KOLF21J CRISPRi Gene Perturbation Atlas, Harmonizome

Up-regulated genes (250):
AANAT, ABCC12, ABCG4, ACAA1, ACER1, ACRBP, ADAMTSL2, ADGRA1, AFF4, AGXT2, AKAP14, AKAP19, AKR1D1, ANGPTL5, ANKFY1, ANKRD7, ATOH7, ATXN1, BICD1, BTBD19, BTNL8, C6orf58, C7, C7orf78, CA10,
CACNA2D4, CAPN3, CCDC17, CCDC42, CCDC92, CCL5, CCR10, CD28, CDNF, CFAP65, CHADL, CHRNA10, CHRNG, CITED1, CLEC1A, CLEC4A, CNGA4, COIL, COQ2, COX14, CPA2, CPHXL2, CREB3L3, CSF1R, CSPG4,
CTXND1, CUL5, CXCL1, CXCR4, CYCS, CYP3A43, DBH, DCAF12L2, DCST1, DNAH8, DNAJB6, DNAJC6, DND1, DNM1L, DRC1, DXO, EEA1, EMP2, EPB41L2, EPHA8, ETV1, EXOC1L, EXTL1, EXTL3, F2RL2,
FAM240A, FAM81B, FCN3, FMO1, FOLR1, FPR3, FRAS1, FRS2, FSTL1, GAD1, GBP2, GBP6, GBX2, GDNF, GGT1, GGTA1, GJD2, GLA, GNGT2, GPR146, GPR162, GPR27, GPRASP3, GPRC5A, GRIN3B,
GRXCR2, GSK3B, GUCY2F, H4C14, HAS1, HBA1, HES2, HHATL, HORMAD2, HS3ST6, HSPA1L, IFNK, IGFL3, IL12A, IL12RB1, IL1RN, IL5, INHBE, ISL2, ITGA8, IZUMO3, KCNJ15, KDM5B, KLRF1, KRT222,
KRT78, LAMA1, LCNL1, LMX1B, LOC124900192, LPA, LRRC43, LTB, MAF, MAGEB17, MAMLD1, MAPK8IP1, MBD3, MDFIC2, MEOX2, MPP4, MPZ, MROH5, MUC5B, MYL1, MYOD1, NAP1L3, NAT1, NDUFV2, NFE2L1,
NGFR, NPBWR2, NPPA, NPR3, NR2E1, NTAN1, NTRK2, NUCLEOLIN, OPN1SW, OR1L6, OR2A5, OR2AK2, OR52H1, OS9, OSTN, OVCH1, PADI3, PCDHB11, PCSK5, PLCD4, PLET1, PLGLB1, PLRG1, PON3, PPP1R14C,
PRND, PRODH, PRPH2, PRSS21, PRSS50, PTGFR, PYDC5, RANBP17, RARB, RHOT2, RHOXF2, RLF, RNF128, ROS1, RPL23, RPTOR, RTL5, S1PR1, SCN3B, SEZ6L, SGPL1, SIRT3, SIVA1, SIX2, SLA,
SLC12A3, SLC22A13, SLC28A1, SLC35F5, SLC52A1, SLC9C2, SNAI2, SNX31, SP6, SPDYA, SPINK9, SRSF6, STAT2, STMND1, STYXL2, TACR2, TBC1D10C, TBC1D26, TBC1D28, TEKT3, TERB1, TFAP2E, TGM7, TLR4, TMC8,
TMEM126B, TMEM238L, TNFRSF13C, TNFSF4, TNPO2, TOPAZ1, TRAM1L1, TRIM26, TRIM50, TRPA1, TUBA3D, TUBB1, TUBGCP3, UCP1, VCX3A, VWC2L, WAS, YY1AP1, ZBED6, ZCCHC12, ZDHHC8, ZFP14, ZIC4, ZNF649, ZNF768

Silenced gene: SCGB3A2
